3-Hydroxyflavone
Homo sapiens, Enrichr library Proteomics Drug Atlas 2023

Set type: proteins whose abundance changes after treatment with a compound
Resource: https://www.nature.com/articles/s41587-022-01539-0

Up-regulated or higher (146):
- ABHD17C (abhydrolase domain containing 17C, depalmitoylase)
- ABHD3 (abhydrolase domain containing 3, phospholipase)
- ADGRA3 (adhesion G protein-coupled receptor A3)
- ADI1 (acireductone dioxygenase 1)
- ALAS1 (5'-aminolevulinate synthase 1)
- ANKRD36C (ankyrin repeat domain 36C)
- ANXA6 (annexin A6)
- AP1S2 (adaptor related protein complex 1 subunit sigma 2)
- ARHGEF40 (Rho guanine nucleotide exchange factor 40)
- ARMC1 (armadillo repeat containing 1)
- ATMIN (ATM interactor)
- ATP8B1 (ATPase phospholipid transporting 8B1)
- BCKDHB (branched chain keto acid dehydrogenase E1 subunit beta)
- BDNF (brain derived neurotrophic factor)
- BPGM (bisphosphoglycerate mutase)
- C1QTNF3 (C1q and TNF related 3)
- CCNE2 (cyclin E2)
- CETN2 (centrin 2)
- COMMD3 (COMM domain containing 3)
- COMMD6 (COMM domain containing 6)
- CRTC1 (CREB regulated transcription coactivator 1)
- CRTC3 (CREB regulated transcription coactivator 3)
- DCP1B (decapping mRNA 1B)
- DGAT1 (diacylglycerol O-acyltransferase 1)
- DPY30 (dpy-30 histone methyltransferase complex regulatory subunit)
- DTD2 (D-aminoacyl-tRNA deacylase 2)
- DTNB (dystrobrevin beta)
- DUOX1 (dual oxidase 1)
- EFCAB7 (EF-hand calcium binding domain 7)
- EME1 (essential meiotic structure-specific endonuclease 1)
- ETS2 (ETS proto-oncogene 2, transcription factor)
- EXT1 (exostosin glycosyltransferase 1)
- FAM241A (family with sequence similarity 241 member A)
- FANCE (FA complementation group E)
- FHIT (fragile histidine triad diadenosine triphosphatase)
- FLYWCH1 (FLYWCH-type zinc finger 1)
- FOXM1 (forkhead box M1)
- GCSH (glycine cleavage system protein H)
- GMCL2 (germ cell-less 2, spermatogenesis associated)
- GPATCH2L (G-patch domain containing 2 like)
- H1-4 (H1.4 linker histone, cluster member)
- HDAC4 (histone deacetylase 4)
- HELB (DNA helicase B)
- HOXB9 (homeobox B9)
- HSPA8 (heat shock protein family A (Hsp70) member 8)
- ICOSLG (inducible T cell costimulator ligand)
- IFIT3 (interferon induced protein with tetratricopeptide repeats 3)
- IGF1R (insulin like growth factor 1 receptor)
- IL10RB (interleukin 10 receptor subunit beta)
- ING4 (inhibitor of growth family member 4)
- IREB2 (iron responsive element binding protein 2)
- KDELR2 (KDEL endoplasmic reticulum protein retention receptor 2)
- KMT2C (lysine methyltransferase 2C)
- KPNA5 (karyopherin subunit alpha 5)
- LENG9 (leukocyte receptor cluster member 9)
- LRATD2 (LRAT domain containing 2)
- MARCHF5 (membrane associated ring-CH-type finger 5)
- MARCHF6 (membrane associated ring-CH-type finger 6)
- MARCHF7 (membrane associated ring-CH-type finger 7)
- MDM2 (MDM2 proto-oncogene)
- MED4 (mediator complex subunit 4)
- MPC2 (mitochondrial pyruvate carrier 2)
- MSH5 (mutS homolog 5)
- MSRB2 (methionine sulfoxide reductase B2)
- MTSS2 (MTSS I-BAR domain containing 2)
- MTUS2 (microtubule associated scaffold protein 2)
- MYBL2 (MYB proto-oncogene like 2)
- NABP2 (nucleic acid binding protein 2)
- NDUFS6 (NADH:ubiquinone oxidoreductase subunit S6)
- NEIL3 (nei like DNA glycosylase 3)
- NOTCH3 (notch receptor 3)
- NTSR1 (neurotensin receptor 1)
- OSBPL7 (oxysterol binding protein like 7)
- OTUD5 (OTU deubiquitinase 5)
- PAQR7 (progestin and adipoQ receptor family member 7)
- PARP9 (poly(ADP-ribose) polymerase family member 9)
- PCBD1 (pterin-4 alpha-carbinolamine dehydratase 1)
- PCBD2 (pterin-4 alpha-carbinolamine dehydratase 2)
- PCLAF (PCNA clamp associated factor)
- PDCD4 (programmed cell death 4)
- PDE2A (phosphodiesterase 2A)
- PDLIM3 (PDZ and LIM domain 3)
- PGK2 (phosphoglycerate kinase 2)
- PGS1 (phosphatidylglycerophosphate synthase 1)
- PHYKPL (5-phosphohydroxy-L-lysine phospho-lyase)
- PIGU (phosphatidylinositol glycan anchor biosynthesis class U)
- PLPP6 (phospholipid phosphatase 6)
- PMPCA (peptidase, mitochondrial processing subunit alpha)
- POLH (DNA polymerase eta)
- PRG4 (proteoglycan 4)
- PSMB10 (proteasome 20S subunit beta 10)
- PXDN (peroxidasin)
- PYGM (glycogen phosphorylase, muscle associated)
- RAD9A (RAD9 checkpoint clamp component A)
- RAET1G (retinoic acid early transcript 1G)
- RBM23 (RNA binding motif protein 23)
- RETSAT (retinol saturase)
- RGL3 (ral guanine nucleotide dissociation stimulator like 3)
- RIOX1 (ribosomal oxygenase 1)
- RPS26 (ribosomal protein S26)
- SARAF (store-operated calcium entry associated regulatory factor)
- SCRN3 (secernin 3)
- SEMG2 (semenogelin 2)
- SGCE (sarcoglycan epsilon)
- SGK3 (serum/glucocorticoid regulated kinase family member 3)
- SH3TC1 (SH3 domain and tetratricopeptide repeats 1)
- SLC12A4 (solute carrier family 12 member 4)
- SLC12A6 (solute carrier family 12 member 6)
- SLC16A6 (solute carrier family 16 member 6)
- SLC25A14 (solute carrier family 25 member 14)
- SLC25A28 (solute carrier family 25 member 28)
- SLC38A10 (solute carrier family 38 member 10)
- SLC44A2 (solute carrier family 44 member 2 (CTL2 blood group))
- SMARCC2 (SWI/SNF related BAF chromatin remodeling complex subunit C2)
- SNX19 (sorting nexin 19)
- STAT2 (signal transducer and activator of transcription 2)
- STEAP2 (STEAP2 metalloreductase)
- SUCO (SUN domain containing ossification factor)
- SUPT3H (SPT3 homolog, SAGA and STAGA complex component)
- SYNE1 (spectrin repeat containing nuclear envelope protein 1)
- TACC3 (transforming acidic coiled-coil containing protein 3)
- TACSTD2 (tumor associated calcium signal transducer 2)
- TANC2 (tetratricopeptide repeat, ankyrin repeat and coiled-coil containing 2)
- TGIF1 (TGFB induced factor homeobox 1)
- TLL2 (tolloid like 2)
- TMC4 (transmembrane channel like 4)
- TMEM135 (transmembrane protein 135)
- TMEM67 (transmembrane protein 67)
- TMPO (thymopoietin)
- TNFRSF21 (TNF receptor superfamily member 21)
- TNFRSF6B (TNF receptor superfamily member 6b)
- TNS2 (tensin 2)
- TOP3A (DNA topoisomerase III alpha)
- TPCN1 (two pore segment channel 1)
- TRERF1 (transcriptional regulating factor 1)
- TUFT1 (tuftelin 1)
- TYSND1 (trypsin like peroxisomal matrix peptidase 1)
- UNC13A (unc-13 homolog A)
- UPRT (uracil phosphoribosyltransferase homolog)
- USP31 (ubiquitin specific peptidase 31)
- ZMAT5 (zinc finger matrin-type 5)
- ZNF264 (zinc finger protein 264)
- ZNF397 (zinc finger protein 397)
- ZNF483 (zinc finger protein 483)
- ZNF689 (zinc finger protein 689)
- ZNF691 (zinc finger protein 691)

Down-regulated or lower (143):
KMT2B COMMD3-BMI1 RTEL1 SARDH NTHL1 ISCA2 RPS4Y1 SEPTIN7 WDR5B MYH3 CDC42EP2 ALKBH4 UQCRH SLC29A2 GPATCH4 IFNGR1 ATXN7L3B AMDHD1 NDUFAF6 PFDN5 SPOPL RLF NBEAL1 PFDN4 CCDC127
SUOX ELP3 ROGDI ZNF888 ULK1 HEMK2 DST FAT4 HLA-F CIAO3 POLE TNFSF9 MAP3K21 GLO1 NEU3 FGFR1OP2 OXNAD1 ADIPOR1 FTH1 ARMC5 IRX4 SSNA1 FDX1 NDUFS8 ZNF77
ATOX1 NTAN1 FCHO1 SDHC VPS37C EEF1A1 RPE SDHB ZNF799 POFUT4 GINS2 MUTYH POLR3F DPF1 ZHX2 ASAP2 ZNF142 DPH2 SLC35C1 CISD3 GREB1 METTL17 COX5A TINAGL1 SERPINE1
NHSL1 CDC14A SP100 PAIP2 LIAS DDX11 PHF13 CISD1 KSR2 NCOR1 CYP51A1 BANF1 RPP21 TTC8 SYNE4 NDFIP2 NLGN2 GEN1 B2M DPH1 ADCY9 SBNO2 ABCE1 FAM110C EXPH5
GLRX2 CELSR3 NKAP TMEM222 SMAD3 ZC4H2 BSDC1 KCNK5 CASP9 MSLN ATP6V1F PXN MRPL35 G2E3 TWSG1 SRI LAMC2 CPPED1 YAP1 ALG11 UBE2G2 KLHL9 GPN2 PIP5K1C TAF1B
PFDN6 SYTL3 POLR2I USP53 TTLL4 PPAT BID PRIM2 PLEKHN1 NOL3 SP110 POLD1 ANKRD18B MEGF8 CYCS TUSC2 CCNYL1 COX6B1
